# GSE207282 1 V 0 POLYDATIN HUMAN

Organism: Homo sapiens
Source: Enrichr library RummaGEO DrugPerturbations 2025
Set type: genes differentially expressed after treatment with a drug or compound
Resource: https://rummageo.com/

Up-regulated or higher (540):
ABCA3 ABCG1 ABHD16A ABHD5 ABR ACACB ACADSB ACOT13 ACSF2 ACSS2 ADAM15 ADAM22 ADCK2 ADGRB2 ADI1 AFDN AIF1L AKR7A2 ALAD ALG2 AMACR AMZ2 ANKS6 ANO10 ANXA6
APLP1 APLP2 APMAP ARHGEF26 ARMC7 ARPC1A ARPC1B ASAH1 ASF1B ASNS ASRGL1 ATF7 ATP13A2 ATP2A3 ATP2B4 ATP6V0E2 ATP8B2 B4GAT1 BACE1 BAIAP3 BBLN BBS2 BLVRB BSN BTBD2
C6orf89 C9orf40 CA12 CALCOCO2 CALM1 CALM3 CALR CALU CAMKK2 CAPN5 CASTOR1 CBR1 CC2D1B CCDC88C CCDC90B CCDC92 CCM2 CCM2L CCN3 CCNDBP1 CCNYL1 CD63 CD82 CD99L2 CDC6
CEBPA CENPX CEP164 CERS2 CFAP263 CFAP36 CHAF1B CHCHD7 CHPF CHST2 CHST3 CIZ1 CLCN5 CLDN23 CLDN4 CLIP2 CMTM4 CMTM6 COPA COQ8A CORIN CORO1C CORO2A CPLANE2 CPM
CPVL CRAT CREG1 CRELD2 CRYL1 CSRNP2 CTNS CTSD CTSL CYB561A3 CYBRD1 CYP51A1 CZIB DBI DCXR DHCR7 DHRS7 DLL4 DNAJA4 DNAJB1 DNAJB9 DNPEP DOP1B DPP3 DRC9
DVL2 E2F7 EEFSEC EGFL7 EIF4EBP2 EML1 EML6 ENDOD1 ENPP1 EPDR1 EPHB2 EPHX2 ERFE ESYT3 ETHE1 ETV5 EXOC7 FAM114A1 FAM120AOS FAM161B FAM167A FAM220A FAM229B FAM234A FBXO6
FDFT1 FDXR FGFR1 FITM2 FKBP7 FLYWCH1 FN3KRP FOXRED2 FRMD8 FRRS1 FTL FXYD5 FZD7 GALM GALNS GALNT10 GAS6 GBA1 GCLC GDE1 GDPD5 GGH GLB1 GLCE GLMP
GLRX2 GMPPA GNA12 GNAI2 GNB5 GNS GOLGA1 GOLM1 GPR143 GRHL1 GSTO1 GSTT2B GYG1 HABP4 HAP1 HBE1 HBEGF HDLBP HELZ2 HENMT1 HGSNAT HINT2 HIP1 HLA-E HMOX1
HMOX2 HOMER2 HPCAL4 HS6ST1 HSDL1 HSPA5 HYOU1 IDH1 IDH2 IFFO2 IGSF3 INSIG1 INTS5 IPO13 IQSEC2 IRF5 ISCU ITGA3 ITPRIP JOSD1 JOSD2 JPH1 KAT2B KCP KCTD20
KCTD21 KDELR3 KDM1B KHK KIAA0513 KIF13B KIF26A KLHL12 KLHL4 LGMN LMAN2 LMF2 LMO4 LOXL2 LRCH4 LRPAP1 LRRC28 LRWD1 LTA4H LYNX1 MAN2B2 MANBA MANF MAP1LC3B MATN2
MCRIP1 MDH2 MEA1 MELTF MESD METAP1 METTL25B MFGE8 MGAT5 MICAL2 MICU1 MKNK2 MLEC MMAB MMP15 MOCS2 MPC2 MPG MPPE1 MRPL41 MTCH2 MTHFR MUSK MUTYH MXD4
MYO9B NAGA NAGK NANS NAT8 NATD1 NBPF1 NCDN NCKIPSD NDUFA8 NECTIN1 NEK9 NEO1 NES NEU3 NFIX NHERF1 NIPAL2 NIT1 NKX3-1 NMNAT1 NOTCH1 NPC1 NPC2 NPHP4
NPL NPTXR NRIP3 NSF NXPE3 NXPH4 OAT OLFML2A ORAI3 OSBPL5 OSBPL6 OSTF1 P4HB PAFAH1B3 PAG1 PCDH1 PCDHGB1 PCLO PCSK9 PCTP PCYOX1 PDE6D PDIA3 PDIA4 PDIA6
PEA15 PEG10 PELI3 PHLDA2 PHTF1 PID1 PIGH PIGV PIK3R3 PIM2 PIR PKIG PLD3 PLEKHH1 PLEKHO2 PLOD1 PLSCR1 PLSCR4 PLXNA3 PMM1 PNPLA2 POLG2 POP7 PPIB PPIC
PPP1R12C PRADC1 PRDX1 PRMT2 PRXL2A PSD4 PSMD4 PTPN18 PYGB PYGL QPRT QSOX1 RAB11FIP5 RAB13 RAB31 RALB RALGAPA2 RAP2A RAVER2 REPS2 RETSAT RHOBTB2 RHPN2 RIBC2 RIMS4
RNFT2 RPN1 RPN2 RPUSD3 RRAGC RRBP1 RUNX3 S100A11 SARAF SCARB2 SCGB1D1 SCPEP1 SDC1 SEC11C SEC61A1 SEL1L3 SEMA3F SEPTIN8 SERINC2 SERINC5 SERPINB6 SERPINE2 SERPINI1 SERTAD1 SESN3
SGSM3 SH3D19 SH3GLB2 SHCBP1 SHISA5 SHROOM1 SIPA1 SIPA1L2 SIRT2 SKA3 SLC12A4 SLC1A4 SLC25A4 SLC29A1 SLC2A8 SLC33A1 SLC35A1 SLC36A1 SLC39A3 SLC41A1 SLC43A1 SLC43A2 SLC44A2 SLC47A1 SLC48A1
SLC4A11 SLC66A1 SMARCD2 SMIM29 SMPD1 SNAP29 SNN SNRNP25 SNX30 SNX8 SPATA2L SPATS2L SQLE SQSTM1 SRPRB SRR SRXN1 SSBP3 SSR2 STAT2 STEAP3 STIMATE STOX1 STRIP2 STX3
STXBP1 SULF2 SUOX SWI5 SYNM TAC4 TADA3 TAF12 TAX1BP3 TBC1D13 TBC1D16 TBC1D2B TCEAL9 TDRKH TEX264 THEM6 THNSL1 TIMP2 TIMP4 TINCR TK1 TK2 TLN2 TM4SF5 TM7SF3
TMED10 TMED9 TMEM106C TMEM132A TMEM214 TMEM268 TMEM37 TMEM87B TMX4 TNFRSF11A TOMM34 TONSL TP53I3 TPPP TPRG1L TPST1 TRAPPC3 TRIM26 TRIM5 TRIM62 TRIM9 TSPAN3 TSPAN33 TSPYL2 TSTD1
TTL TTPAL TUBB2A TUBB3 TXNIP UBE2A UBE2D4 UBE2T ULK3 UNC119 UNC13B UNC5B UPP1 UROS USP18 UXS1 VDAC3 VDR VIM VMA22 VSIG10 WASHC2A WASHC2C WBP1 WBP1L
WNT9A XRRA1 XYLT2 YIF1B ZCCHC24 ZDHHC12 ZDHHC24 ZFAND2A ZFP90 ZHX3 ZMYM3 ZNF185 ZNF296 ZNF641 ZSWIM8

Down-regulated or lower (1399):
PRKRIP1, BASP1, SND1, CNOT2, GFM1, AIMP1, OTUB1, LIPC, DUSP8, ZRANB2, TBX1, SH3TC1, OTX1, GATD1, TGFB2, TOMM20, ZNF891, MRTO4, WNT7B, KCTD9, EGFR, DDX56, NEXN, EIF4B, SPESP1,
TSHZ2, SLC25A32, SLC39A10, ANXA3, WWC2, SRSF11, MAGOHB, FUBP1, MKI67, PRRC2C, COL15A1, GTF2IRD1, RBAK-RBAKDN, PSME3, BBX, TXNRD2, KCNJ14, TXNRD1, EIF2S3, ANAPC1, TNS1, TWNK, PTPRK, TRARG1, MCCC1,
MLLT10, SOD2, GPX3, CSF1, TESC, CHD6, TOP2B, SNCA, GABRA1, MBNL3, PRELID3B, RCC2, EIF5AL1, VWA7, RPL9, ADAM9, SPAG6, OGT, TANK, SPNS1, MECOM, ZNF33B, MKRN2OS, PEX5L, RTEL1,
GOSR1, USP24, RPL36AL, RAN, SETD5, NOP58, SDC4, ATP9B, SRSF2, LONP1, CTSS, VASP, H2BC11, AKR1B1, SRRM1, PRKDC, PNN, ANKRD28, SNRPD2, RPS7, NUSAP1, TMX2, USP48, PPRC1, ZNF146,
MYL12B, TRABD2A, E2F4, IGSF1, BAHCC1, ANKRD40, TDRD3, CYP1B1, CCDC59, LUC7L3, RBM27, NBPF19, HNRNPR, UBE2H, UCKL1, FJX1, CD59, GDF10, ASXL1, ZNF860, BICRA, ECT2, TRMT10A, ZNF586, TMEM138,
KDM7A, TIMM13, BCL6B, CCDC43, PDCD10, SAMD4A, CSTF3, PDHB, YAP1, RPL5, RANBP6, ATL2, USP7, NRG4, NUDT21, ZNF451, JKAMP, B4GALT2, TRIM56, ALKBH8, WDR45B, ZXDB, RPTOR, CDKN1B, CFLAR,
SCRN1, BAG1, TEAD1, TBKBP1, GNB1, ING4, ALPP, LMNB1, RNF145, YTHDC2, BCL9L, BUB1B, CASP1, SBF2, KMT5B, MED22, PES1, PFKFB2, SLTM, LTO1, R3HCC1L, PHLDB2, IL17REL, MYOZ1, RDH8,
MCC, FRMPD4, MYT1L, EIF3M, IGF1R, NEDD4L, MAML3, AOPEP, RBM39, TRIO, HLA-F, MMP24, PSMC1, TNFAIP3, AKT2, MARCKS, NOTUM, COLEC10, NR1D2, HNRNPA2B1, ARID2, NBPF6, RRS1, KAT5, PER2,
MUC13, HNRNPDL, HMMR, BCOR, SKA2, VCL, RBMS2, DDX52, SEC22B, PLK4, AGAP1, MATR3, CFAP44, HLX, CWC22, MPG, DIS3, RFTN1, SYDE1, SYNCRIP, TCIM, SNX5, MSL2, PAPPA, ZNF121,
OLR1, CD46, PGRMC2, PRDM1, ARHGAP17, MTREX, CDK10, CABLES1, MRPL16, CCN5, MCM5, TGIF2, IL32, PROSER2, CRAMP1, TNPO1, DNTTIP2, HOXC10, GFI1B, NDUFB4, PRMT1, HCCS, TIPE1, DUSP16, VDAC1,
C1QTNF1, FNBP4, TTC39C, NADK, CYTH1, PKP3, KIF14, TCOF1, SNTB1, PCNT, GAS1, RNF169, TPRA1, ARHGAP11B, NOB1, DNAJC5, ANXA2, LSM14A, ITPR1, RNASE7, SRSF10, LMAN1L, HNRNPK, BMP2, UTP14A,
ZC3H13, EPB41L1, USP32, MAFF, PMEPA1, BCL3, TEF, UBQLN1, ACTR3, OSER1, UBR5, NONO, CDKN2AIP, NCOR2, NKRF, SFXN1, EXOSC9, ATIC, CDK12, CDK11B, HNRNPA1, AMER1, DRAM1, TSEN2, ANKRD11,
PDE8B, NTN4, RFX3, ZBTB8A, DNAJB6, EVA1C, ANXA8L1, PFAS, HNRNPD, DIDO1, KIF22, ALG14, VPS35L, HPD, LLPH, RSRC2, ZNHIT6, MDM4, CHKB, B4GALT1, FASTKD2, NFKB1, RPL7L1, GALNT15, ZNF605,
JUP, URM1, MBNL2, KRT86, SH3BP1, RIN2, PTBP2, DNAJC15, BICC1, SLC38A5, NPEPPS, ACTL6A, NUAK1, RBM15, ARHGAP6, GPRIN2, YOD1, MTR, NFKB2, RNMT, TERT, ATP5PB, CD74, KHDC4, CITED4,
FST, FBN2, ANLN, KMT5A, ECD, HDAC8, SHTN1, SMARCD1, PPAN-P2RY11, TFAP4, U2AF1, BIRC5, CCT6A, RCHY1, TSKU, RABGGTB, RPL22L1, TNFAIP2, TAF15, ADAR, BRD8, TNS3, SENP1, WAPL, MAT2A,
EIF4A2, TROAP, AURKA, UBE2S, RPS6KB1, LINC02798, SH3BP4, ZNF507, NAALAD2, SPINK5, PABPC1L, SORBS2, ECPAS, PPP1R13L, TSR1, RASSF1, RHD, CCNL2, BRD1, ANGPTL3, HOXA7, ZNF532, DDX10, H2BC17, DICER1,
NSUN2, CCNA2, SF3B6, CSGALNACT1, CMIP, SPRYD4, FAM107B, TTK, HS6ST2, SLC27A6, TRNT1, UTP20, MIDEAS, SMPD3, RPL6, MARK3, RBM19, BUB1, TGM1, MAP4K5, RANBP1, SMAD1, SMAD7, SERPINE1, SERTAD4,
SETD4, EXOSC7, DNAJC11, DDX3X, TNIP1, PBX2, RBP5, OGFOD1, HMGN3, CLIP1, DHX9, CTNNA1, KIF18A, GNG11, DHX15, SUN2, ACTMAP, DPEP2, EPRS1, RUMY2, CDC42, GART, SUCLA2, LARS1, TCP1,
STK26, FOXE1, PICALM, BSND, TCF12, CD55, NAA20, CAPZB, ICAM1, PARP14, NCCRP1, ZNF12, ANTXR1, TEKTIP1, MYO1B, SARNP, YWHAZ, SETD1A, SASS6, RANGAP1, TRIT1, CDV3, ARHGAP11A, ABCA13, NIFK,
CENPL, DMAP1, NSD2, NR4A3, FER, SETD2, NACA, TAF2, BRWD1, MTPAP, UQCRFS1, C1orf35, NRP1, ZC3H7B, PTDSS2, KCNK1, DHX8, NOL8, EP300, ZNF207, PUM2, MAOB, NPTX1, DHX37, CARMIL1,
UBD, KDM5B, COA7, LSM5, SRP72, BIRC3, FIP1L1, NIBAN2, PPTC7, EID1, SHISAL1, RNPS1, NCOA7, CBX8, DIP2B, NKTR, RPL14, KTN1, SETD1B, LATS2, ZNF783, ANO1, CCDC68, SIK3, LHX4,
NOL6, ZNF24, REV3L, NPM1, IPO5, FBXO9, GATA6, METTL3, ZFC3H1, RPL3, USP49, USP25, RUMY1, CUL4A, INAVA, SFSWAP, TET3, ZNF169, UTP3, BTN3A3, CDRT15L2, AKR1C1, PDE3A, LRIF1, PXDN,
COA5, RAPGEF2, RBBP6, CRBN, MZT1, SPACA6, TARDBP, COIL, ANP32B, GPN2, DYNLT2, HYI, BCLAF1, PTCD3, OSBPL10, SRSF1, IL6, TOMM6, C3, EGLN1, GOLGA8B, KLF9, MAFK, PAN3, CNTRL,
PDE10A, HMGB3, ACBD6, KMT2E, GDNF, CCT2, C18orf63, ARID3A, PITPNB, GSE1, MUC1, NDRG1, KIAA0825, CRIM1, CDK5RAP2, BRIX1, HECW2, NKD2, MUC5B, CPEB1, CCDC39, AGPS, RBMS3, SLC16A9, SAFB,
ZBED11, DHDDS, GPR176, FBXW8, WAC, IKZF4, EIF1AX, ZNF136, ZFX, PGK1, BYSL, SUPT16H, CWC25, FGFR2, SRSF4, ATXN7L3B, GABARAPL1, TMED4, AP1M2, NHS, PPP3CA, FAAH2, SUV39H2, TCF7L2, PGAM4,
SLF1, DCP1A, NPIPB4, MYOF, EWSR1, NUDT3, ABCE1, SVOPL, ZC3H12C, RACGAP1, CCNL1, RPL7, ZNF587B, NRF1, UQCC6, PER3, PPP4R3B, IRS1, ECM2, PPP2CA, TAF1D, SMAD2, GLP2R, ZNF283, CFAP92,
SF1, PNPT1, DHRS2, RSL1D1, PLA2G2D, MRPL3, MCM7, ATAD2B, MRPL35, RGS22, EXOSC5, RABL3, MDN1, BUB3, QTRT2, CEP43, MC1R, SSBP1, PRDM15, NF1, DEPDC7, PLA2G4A, ARF3, PFKFB4, ETAA1,
CDC73, ARID1B, TRA2A, UTP18, PLAC8, RNPC3, FSTL3, FBXO43, GTPBP4, EIF3A, JRK, AXIN2, RNASEH1, SNX19, SNAPC4, DLGAP5, FASN, SLC7A1, QRFPR, PLK1, RBM24, ANP32E, GANC, SYT16, HSPA9,
ASPHD1, SRSF3, APOLD1, TFB2M, CPSF7, HIVEP1, MYO1E, ATP1B1, DDX5, PIP5K1A, ALPL, SYF2, PURB, CACNA1E, SECTM1, TSLIG3B, DHX36, TMPRSS3, RORA, PELP1, NFIA, NCAPD2, SRGAP1, HNRNPH3, SIM2,
SLC7A6, AHNAK, TTC27, LPL, HOXA11, ACKR3, ANXA1, MAMDC4, YWHAG, FARP1, MZF1, IQGAP3, EIF4E, EFEMP1, RFXAP, TCERG1, MTHFD1L, MTPN, WDR75, THRAP3, HSPD1, CENPE, TDG, NFE2L2, SERBP1,
SLC16A6, PAIP1, WDR33, KPNB1, RRP15, ELF3, H1-0, TASOR2, UNC13D, BRD10, KRT80, H1-10, GOLGA8A, USP21, RNF44, SVEP1, SACK1D, SEPTIN2, SNAPC1, CSNK2A2, MPZL3, PUM1, TNPO2, AKAP8, STAG3,
NPIPB13, EIF4G2, RAD18, BCCIP, VPS13B, ARHGAP21, NUP54, CYP1A1, HNRNPC, STC2, PRPF40A, EPM2AIP1, RAD21, TPM4, SBDS, POLR2B, STAG2, KCTD12, NFKBIA, TRA2B, LSM8, PPP2R3C, ZC3H7A, EIF4A1, CBX3,
HNRNPM, ILF3, CKS2, KIF2C, AMOTL2, CPED1, INCENP, PHF23, SIPA1L3, CKAP5, E2F5, DGCR8, MTMR2, BZW1, TRIP10, RAB1B, FOXF2, ATAD1, OR2G6, DPH2, PUM3, GNMT, FGF13, HEATR1, G2E3,
FSTL1, MYBBP1A, CA9, PM20D1, AMN, YTHDC1, LAS1L, WNT5A, ALDH3A1, PSMG4, PLK2, SPG7, MIS18BP1, H2BC21, BNIP1, SORCS2, TTC28, SALL4, FAM90A12, PARD3B, AGAP6, HSPB7, USP6NL, GUCY1A2, NEGR1,
CEACAM8, P3H2, LRRC41, ZNF33A, ANKLE2, USP15, RPL22, PPP6R3, DNAJC7, MYSM1, TXNDC9, GNL3, TSLIG2, KNOP1, ARFRP1, PPFIBP1, ING3, ARHGAP45, C20orf204, UBE2C, EHBP1, COX19, CPSF6, NPIPB5, KLF6,
PTPRQ, CLDN7, ARID1A, REPIN1, CPAP, EPHA2, FBXW10B, LDHA, PRR11, NAT10, KIF20A, GHITM, GTF2F2, IPO4, EPS8L3, GSPT1, TLL1, GGNBP2, AHRR, HNRNPU, FZR1, PTRH2, WIPF1, TUBGCP3, RBM33,
H2AC6, SMN2, PHYKPL, IL16, SEMA5A, L3MBTL1, CXorf38, NDC80, BIRC6, COX10, BTBD3, GAR1, CUX1, SET, ADAMTS6, SCN2A, UBE2G2, ADCY7, NYAP2, IKBKE, MLH3, KRT17, WTAP, PBLD, SFPQ,
AK2, SOAT1, COBL, AKAP13, PRP4K, VDAC2, EFTUD2, EXOC1, GTF2F1, SMCHD1, CCNB2, RNF207, OXSR1, CDK11A, C11orf58, XPO1, EIF3B, ARHGDIA, CCDC12, BAIAP2L2, LTBP1, TOP2A, S100A10, TNS4, CLPTM1L,
MAPKAPK5, EDN1, ZFR, GTF3C6, SRRM2, NOL11, IRF1, PDS5A, LIMCH1, SNRPB, PDS5B, THAP2, MAP2K6, ZNF785, NRL, TCP11L1, RUMY3, ALPK2, GABRA2, HNRNPH1, TAGLN2, ZFP91, H2BC15, PALS1, OTUD4,
RARG, DDX42, MYG1, HNRNPH2, MRRF, GLIS3, TSSC4, TFRC, EHMT1, HINT3, DEPDC1, TSEN15, ICE1, PSMB10, PARP12, NPIPB3, PDE4D, CALM2, PRORP, RRP1B, RAB3GAP1, WDR48, PAXBP1, EXOSC8, CCDC62,
ZBTB1, PPP1R15B, PRPF38B, KLF5, WDR74, CNKSR3, ZNF212, THOC2, TIGD1, FBXO38, RBM26, RANBP2, OSBP2, NIPBL, ITPRID2, PSG8, SDAD1, NUAK2, SON, MRPS31, IREB2, SF3B3, DLG1, ZC3H11A, SREK1,
GULP1, RBM7, EIF3H, USP9X, DNAJB12, C1S, RSL24D1, PPP2R2A, DYRK1A, AKR1C2, PTPN11, ADARB1, PLEKHN1, MB21D2, ATP5MK, DDX47, FRY, RNASE12, DDB2, BOD1L1, STRA6, LMTK1, MRTFA, AARSD1, MSANTD2,
CCND1, H1-2, STAT5B, TMEM184A, EYA3, ZC3H15, VEGFA, TUG1, JMJD1C, SKIC3, THUMPD1, RPF2, UFC1, AJUBA, SINHCAF, ZNF221, ZC3H14, RBMS1, GPD2, DKC1, XRCC6, MED12, HAS2, PIK3C2B, SMARCAD1,
CARD18, CLSTN3, CHD7, GABRE, RDH14, MS4A10, VAPA, BORA, XRCC5, IPO7, TSTD2, PRPF38A, CHML, NR2F2, NCAPG, TMEM69, UBE3A, GOLIM4, METAP2, IDI2, MYC, NUP88, MUC16, DDX39B, PIF1,
ARHGAP19, TM4SF1, SPNS2, ZNF778, THBS1, LMO7, ZNF692, MSL1, FBXO28, DDX46, PTTG1, DESI2, CCNB1, NFYB, MAGEC3, ATXN2, CDC27, SF3A1, FSTL4, ZCCHC8, PUS1, PLEKHA7, PTGES3, AFAP1, PRPF3,
KLF4, PAK1IP1, TSC22D1, PA2G4, DKK1, CDC20, EFNA1, KNTC1, RASSF9, MTBP, CREBBP, REL, LUC7L2, LENG8, NUDT19, CAMK1D, MISP, ZNF689, NLE1, RPL21, PRR12, BRD4, PRC1, CFL2, P2RY6,
PNO1, AGO2, SYNE1, PATJ, SOX4, ARL6IP1, FBXO8, KIF23, RBMX, CALD1, ZNF622, HSPA4, EXOSC10, MLLT3, DAZAP2, ZNF202, VIT, DCTN6, SENP6, NGDN, TRAPPC13, METTL22, CHD3, LGALS1, SLC38A1,
PLAAT2, SH3BP2, NEXMIF, NOLC1, DNAJC2, LARP1, ZNF331, CDYL, TIMM23B, CCT8, RPL10A, CDH4, EYA4, PPIG, HMGB2, NRDE2, MAB21L4, FAM229A, RASAL2, RBM4, CWC27, TYW5, RAB10, NUDCD1, FKBP11,
CELF2, MITF, PPEF1, TIPARP, TMEM156, DAB2, GNB1L, FERMT1, PAICS, POGZ, NFIB, EIF3J, UBXN8, ZNF644, RNF19A, KLHL5, WNT10B, ARHGAP28, NPR2, COL4A1, IL18BP, PON2, ASH1L, SYNPO, STX1B,
PLS3, SLC11A2, MN1, ADNP, PIM3, TPX2, USP43, EDNRA, GABPB1, FBXO11, SETBP1, KIF18B, CHTOP, PPHLN1, LRPPRC, VARS1, CLASP1, IPO8, PRKCH, EIF2A, HLA-B, LPP, KIF13A, PAFAH1B1, U2SURP,
LDHD, ROCK2, ZDHHC11, DNAH17, REV1, KAT6B, KANSL1, KLK11, ACOT9, HDGF, AMH, SRSF7, GIMAP8, ZFHX3, HMGB1, ATXN7, CLEC1B, GALNT1, ZNF280D, UTP25, VBP1, H2BC12, PCDHB6, RPRD1B, ZBTB2,
CYCS, HSP90AB1, SPTB, DOCK5, H3-3B, TARS1, PALLD, ATXN10, CDH15, PPP1R2, DDX51, ZBTB12, AQP3, GTSE1, TRAF1, ODR4, ENO1, HIF1A, TGFBR3, FAM133B, GIPC3, CARS1, ING5, NAF1, UQCRC2,
SVIL, KRT7, ADAT2, COL12A1, MAP4, DOCK8, PHB2, PNISR, ZNF276, SPTBN1, CDK6, SNRPA1, PMM2, NAA25, ASPM, HNRNPA3, SYNGR3, WWC1, NPRL3, WDR3, COPS5, SPMAP2, CFAP298-TCP10L, PARP8, CEBPB,
C4BPB, BAIAP2L1, PWP1, STAT5A, ALYREF, ZNF804A, CDC42EP2, PRMT7, ARL17B, PPME1, PTCD2, FOXC1, PPP1R12A, METTL16, KPNA2, LGR4, ATRX, ASAP1, CENPF, SF3B1, OR8H1, WDR43, INO80C, ANP32A, ARHGAP18,
CCAR1, SARS1, ZBTB26, SCAF8, MYADM, RBM25, TBL1X, CNBP, RELB, TSPAN4, ARID5B, RASA2, IL3RA, CDCA8, GDA, HOXC11, GARIN1A, YWHAE, MIX23, RNF182, PDGFB, PSMD5, CADM1, PHF5A, NUP37,
KCNJ18, CPSF2, CHERP, NUP153, NSA2, INTS10, ZC3HAV1L, NEIL1, TLK2, ZNF618, TOMM22, SMAD3, ESRP2, MEX3A, MARCHF7, MORF4L1, GTF2I, PVR, LTV1, JADE1, CFAP161, IQCJ-SCHIP1, NR3C1, DARS1

Study: GSE207282
